Organism: Mus musculus (genes given as human orthologs)
Source: ChEA3 benchmark signatures
Content: genes that go up after a single transcription factor is knocked out, knocked down or overexpressed (GEO study)

Genes (80):
AASDH ABI2 ADAMDEC1 ADAMTS15 ADAMTS20 AHNAK2 ALG13 ANGPTL1 ARMCX5 ARSJ BEX1 CALCB CCDC122 CDK5RAP1 CLEC1B CR1L CST8 CTSE CWC27 DCAF17 DHDH ECT2 EHD4 EXD1 FAT3
FHOD3 FMO5 FREM1 FTX GDPD3 GEMIN6 GMNN GPR34 GPR35 GRP HOXA7 HSD3B2 IGSF6 IL15 IL1B ITGBL1 KANTR KCNE4 KLHL14 MAL2 MAPK10 MCTP2 MMP13 MPP4 MYBPC3
NINL NRN1 OMD PLN PLSCR2 PRDM8 PWWP3B RBM45 RBM46 S100A9 SAA3P SHISA2 SHOX2 SLC22A3 SMPDL3B TAF5 TBC1D32 TDRKH TECRL TLR1 TSHB TSHZ3 TTC6 TTPA USP53
VEPH1 VNN1 YWHAZ ZBTB39 ZRANB3

Experiment: NFE2L2 KO MOUSE GSE18344 CREEDSID GENE 963 UP
